Organism: Homo sapiens
Source: Enrichr library LINCS L1000 CRISPR KO Consensus Sigs
Set type: genes differentially expressed after knockdown, knockout, mutation or overexpression of the named gene
Resource: https://maayanlab.cloud/sigcom-lincs/#/Download

Up-regulated or higher (247):
ABCB6, ADGRE5, ADI1, AKR1B10, AKR1C1, AKR1C2, AKR1C3, ALDH2, ALDH3A1, ALDH3B1, ALOX15B, AMDHD2, APOC1, AQP3, BRD8, CA12, CALML3, CALML5, CAPG, CCL19, CCL5, CD151, CD177, CD38, CD82,
CD8A, CDSN, CEMIP, CFB, CHP1, CHST2, CIAO3, CKAP5, CLCA2, CLIP3, CLN3, CNOT4, COL16A1, COL7A1, COMT, COXFA4L2, CPS1, CPTP, CRLF1, CRNN, CRYM, CST7, CSTA, CTNND1, CTSH,
CTSV, CYP1B1, DEFB1, DEFB4A, DEGS1, DGCR2, DHCR24, DNAJB2, DOHH, DSC3, DSG1, DSG3, DSP, DYNLL1, EIF1AY, ELF3, EMP1, EPHB2, EPHB6, EREG, ERMP1, ETS2, EVPL, EXOSC7, FBLN1,
FLG, FOXC1, FOXD1, FTH1, FUCA1, GADD45A, GAPDH, GIPC1, GJA1, GLOD4, GP1BB, GPATCH8, GPC1, GPX2, GSTP1, GZMK, HLA-DQA1, HOPX, HSPA4L, IGFBP3, IPO13, ITM2C, IVL, JCHAIN, KDM5D,
KIAA0513, KLF5, KLK10, KLK11, KLK2, KLK3, KLK5, KLK6, KLK7, KLK8, KRT1, KRT14, KRT15, KRT16, KRT17, KRT5, KRT6A, KRT6B, KYNU, LAMB3, LCN2, LEF1, LIF, LTF, LY6D,
MALL, MAP2K2, MAP7, MET, MMP1, MMP12, MORN1, MPC2, MSMB, MZB1, NBL1, NEFH, NISCH, NKX3-1, NPC2, NPY, NQO1, NUPR1, NVL, OPN3, OSBPL3, OSGIN1, P3H2, PCBP4, PERP,
PGD, PI3, PIEZO1, PILRB, PINK1, PKP1, PKP3, PLAAT4, PLPP2, POU2AF1, PPL, PRKCZ, PRSS22, PRSS8, PTGDS, PTGES, PYGL, QPCT, R3HDM1, RALB, RDH11, RHCG, RNF167, RPS4Y1, RTN3,
RUFY1, S100A12, S100A2, S100A4, S100A7, S100A8, S100A9, S100P, SAMD14, SATB2, SCEL, SEMA3B, SERINC5, SERPINB3, SERPINB4, SERPINB5, SERPINB7, SERPINE2, SFN, SFTPA2, SFTPB, SFTPD, SLAMF7, SLC3A2, SLC7A1,
SLC7A11, SLPI, SLURP1, SMARCD3, SMOX, SOX9, SPINK5, SPOCK2, SPRR1A, SPRR1B, SPRR2B, SQLE, SRD5A1, STAP1, STX1A, SULT2B1, SYNGR3, TACC2, TARP, TBC1D2, TCTN2, TECR, TEX264, TGFA, TGM1,
TGM2, TIMM9, TLK1, TM4SF1, TM7SF2, TM9SF3, TMEM131, TMEM132A, TMEM45A, TNFAIP8, TPD52L1, TPSAB1, TPSB2, TRIM16, TRIM29, TRPM4, TUBA4A, TYMS, USP7, VSNL1, YBX3, ZNF282

Down-regulated or lower (245):
ABCA8, ABCB1, ACKR3, ACTA1, ADD3, ADGRF5, ADGRL4, ADH1B, ADIRF, AGTR1, AKAP12, ALDH1A2, ANK2, ANXA10, AOX1, AQP1, ARHGDIB, ARHGEF40, ARHGEF6, ARMCX1, ARMCX2, ARMCX3, ASAP1, ASCL1, ASPN,
ATP8B1, BBX, BCHE, BEX3, BEX4, BST2, CD302, CD36, CD83, CD93, CDC20, CDO1, CHEK2, CNR1, COL10A1, CPM, CPQ, CRABP1, CREB5, CRIP1, CRK, CSAD, CTSS, CX3CR1, CXCL10,
CXCL12, CXCL14, CXCL6, DACH1, DENND1B, DHRS2, DHX40, DIO1, DNAJA3, DNAJC12, DNMT3A, EDNRB, EEF1A2, ENPEP, ENPP1, ENPP4, ERAP2, F2R, FABP4, FAR2, FBLN5, FBN1, FBP1, FCGBP, FEZ1,
FHL1, FMO1, FRY, GALNT6, GAP43, GAS1, GATA3, GATM, GNAS, GPC3, GPM6A, GPM6B, GRK5, GUCY1A1, HBB, HERC5, HERC6, HHEX, HILPDA, HLF, HNMT, HTR2B, IFI16, IFI27, IFI44,
IFI44L, IFI6, IFIT1, IFIT2, IFIT3, IGF2BP3, IL17RB, INPP5F, ISG15, JAM2, KCNJ16, KLF11, KLF9, KLHL41, KRT19, LPL, LRRC17, LRRC37A3, LXN, LY6E, LYZ, MAB21L1, MAN1C1, MARK1, MCL1,
MEOX2, MFAP5, MKNK2, MMD, MPPED2, MS4A4A, MSR1, MT1E, MT1F, MX1, MX2, MXI1, MXRA5, MYBPC1, NANOG, NCAM1, NES, NFIB, NFKBIE, NOX4, NPL, NPY1R, NRCAM, OAS1, OAS2,
OGN, PAH, PAK1, PAPSS2, PBX1, PDE8B, PDGFD, PDIA3, PDK4, PDZK1, PELI2, PFKFB3, PHLDA1, PKIA, PLAT, PLEKHM1, PLIN2, PLN, PLSCR4, PNMA2, PODXL, PROM1, PRR11, PTGER4, PTK2,
PTX3, PUDP, QKI, RAB11FIP1, RAB29, RADX, RET, RGS5, RHOBTB1, RHOBTB3, RNF128, RPL10, RSAD2, RTN2, SALL2, SAMD4A, SAMSN1, SCAF4, SCG3, SDCBP, SERPINA5, SFRP1, SGCE, SGK1, SKAP2,
SLC2A10, SMURF2, SNX11, SNX7, SOBP, SORBS1, SPARC, SRPX, SSPN, STON1, TCEAL2, TCIM, TEK, TFEC, TFPI2, THBS1, THBS2, TIMM22, TMEM47, TMSB15A, TOX, TPBG, TREM1, U2AF1, UBE2G2,
UGT2B28, VCL, VDAC1, VEZF1, VNN1, WSB1, XAF1, ZBTB10, ZBTB20, ZEB2, ZFPM2, ZNF107, ZNF160, ZNF32, ZNF44, ZNF573, ZNF652, ZNF721, ZNF83, ZNF91

Gene list: TLR2
